Organism: Homo sapiens
Source: Enrichr library RNAseq Automatic GEO Signatures Human
Set type: genes differentially expressed between conditions of a GEO RNA-seq study

Up-regulated or higher (250):
F13A1, PCSK6, PIEZO2, KYAT1, MB21D2, ANKRD13C, ITGA11, CNTN5, ALDH3A2, CES2, ARHGEF26, COL14A1, GPX3, HK2, ABLIM3, A4GALT, RUNX2, MRAS, SLC37A1, MYH9, PAPPA, SERPINB2, CYP1A1, GNAZ, ACSL5,
CEMIP, ITGB4, SH3BP4, THBS1, MUC1, SSH1, ARL4C, SLC9A9, BMF, IL17RB, ATF3, CALB2, IL15RA, TRPM8, VWCE, TNS3, TFAP2A, MCCC1, VDR, FHDC1, ITGB3, MYADM, ADAMTS15, CHDH, FZD7,
PLEKHF1, CNN2, SNX18, BCL3, BOD1, APOL2, SLC45A4, FST, MYO10, SLC20A2, ALDH3A1, TMEM158, DDB1, BACE2, SNED1, KIAA1671, DBH, SLC25A18, CABLES1, VSTM2L, ARNT2, VASN, LRIG1, AKAP12, NEDD9,
GPAM, PDP1, CYB561A3, SLC37A2, PLEKHG4, MYO15B, ALDH1A3, ALDH2, SLC14A1, PAK2, TPCN1, TSKU, HECW2, ELFN2, CDK15, MB, HES2, APOL1, SUSD4, UGT1A1, NTN4, LUM, SLC26A2, AC012501.3, ARMC9,
FAT2, HCN4, CYB5A, SYNJ2, SEMA4F, PXK, TRIM10, LHFPL2, MBL2, CCDC9B, KIAA0930, PRKCA, IGFBP1, MN1, UGCG, CD9, ADCY9, NTNG2, TMEM138, AMIGO2, CARD10, RRAD, SLC12A7, PORCN, CYP19A1,
ETS2, NFE2, SOCS2, SLC7A5, PACSIN2, SUSD1, TMEM178B, NR2F1, LACTB, TIPARP, LRP5, IARS1, CYP1A2, RP11-465B22.3, SHISA2, HEG1, CES4A, AC234582.1, SLC47A1, PDE7B, IL24, SP6, PTTG1IP, DGKD, CDC14B,
MLXIPL, GAS6, LRP8, RNF43, MEAK7, RAB7B, ATP11A, FAM107A, PARD6B, CTH, PLEKHS1, CRIM1, BMPER, IRS2, SCG5, FAM171A1, UGT1A4, ABC7-42404400C24.1, ST3GAL5, PFKP, TRAF1, ALPP, DEPTOR, TRIM16L, RASD2,
PTPRJ, ABCG2, AKAP17A, AHRR, CACNA2D3, CCDC141, NKAIN1, PXDN, TPRA1, TGFA, FMN1, SCARB1, LACC1, OR2T8, MLLT1, DNAH5, ITGB2, WNT7B, EFNA5, AMPD3, MMP2, SLC23A2, ERCC6, CYB5R3, CDK5RAP2,
FCMR, TRIM16, CHST8, FTSJ1, STON2, TAT, EVC, PCSK5, ANKRD13C-DT, ABHD4, ATP2A2, AREG, TMEM156, NKD2, CDCP1, LGR5, TUFT1, CCN1, SLC6A6, SERPINE1, CRISPLD2, CTTN, UGT1A3, STC2, SLC1A5,
NLRC5, ATOH8, HLA-F, ZIC2, JARID2, CLMP, TP53I3, OSBP2, SLC2A1, ESPN, MYOF, PLOD2, ZMIZ1, SRGN, EXT1, NCKAP5, FUCA1, ATG16L1, SH3GL1, S100A8, EREG, CYP2B6, CYP1B1, YIF1B, FBLN1

Down-regulated or lower (250):
UGT2A3, NAV2, PITPNM3, LAD1, ANXA4, LMO4, ST6GAL1, MAST4, SPP1, FAM111A, PDE3B, OLFML2A, KITLG, ANLN, ACSM2A, NCAPH, KLHL4, KRT4, HSD17B6, FOXA1, ADGRB2, LGALS8, SLC4A4, ALDOB, EYA4,
KIF11, PLXNA2, CA2, C5, TNS2, GC, KIF18A, NUAK2, PITX2, PLPP3, PRKG1, OSR1, LPL, TENT5A, PTGFR, SFRP2, DEFB1, RASGEF1B, PPP1R1A, GPRIN3, SGK1, SPINK1, CENPF, GFRA1, MRS2,
HELLS, PLG, IL33, SMC4, SLC29A1, ITGB6, DUSP10, TLN2, GDNF, CILP, FREM1, PPP1R3B, LTBP3, MAP4K2, CYP2C8, PWWP3B, TMEM97, IFT80, BCAM, COL8A1, CYRIA, DAPK2, MOB3B, FREM2, LMNB1,
TMPO, F2RL1, ACP3, VSIG1, TTR, ACSM3, KIF20A, COBLL1, ELOVL7, HAVCR1, ADGRF5, RAB3B, BARD1, ERBB4, DCDC2, PTN, ELK3, DKK1, SPRY1, GHR, TPX2, MGP, EPHA3, CDH1, CX3CL1,
WDR72, PPL, POSTN, CIT, CAMK2D, CDH17, INPP5D, MGAM2, IP6K3, CCDC3, FOXM1, CD180, E2F8, BRCA2, TLE2, CDC42EP1, KRT14, APOA2, CFH, SLC2A2, BCL2L11, SLC40A1, NRXN3, CKAP2L, CGN,
GUCY1A1, RORB, SERPINA7, TFPI2, SMC2, RHOBTB3, SPAG5, JADE1, SERPINC1, COL3A1, SIPA1L2, SELENOP, AGR2, CDCA8, PLCL1, SEMA3D, RARA, ADRA1A, ST8SIA4, PCDH20, RGS4, LAMB1, TCEA3, FRAS1, CAV1,
H2AC8, ADH1C, PMP22, ZNF367, H4C11, CCN2, UGT2B11, PODXL, B3GNT3, NR1D1, LAMA1, LYPD1, PLA1A, SESN3, PRC1, GRAMD1B, TJP3, CYP2C18, MMP13, SLIT2, PEG10, H3C3, ROBO2, RAB37, TRIM45,
CUX2, ARHGAP20, HPX, ARL4A, NUSAP1, AMOTL1, SPTSSA, NOTCH1, EMP1, PLXDC2, IGFL1, CA9, GPC6, CCDC85A, PARM1, SPOCK3, ADGRV1, GRB7, KCND3, CPS1, CTDSPL, FMO3, PLCXD3, UNC5CL, FAM180A,
CBLN2, ADD2, ANXA13, CACHD1, ANKRD33B, ZFP36L2, RHOU, TCF19, PTPRQ, CLIC5, PALMD, GALNT1, MSI2, GPNMB, THSD7A, RNF150, CXCL13, SYT13, PLK4, SPATS2L, RAPGEF4, GRM3, IGFBP5, PRKG2, KCNQ5,
SCARA3, NELL2, TOP2A, JADE2, SCN1B, PGCKA1, ZNF488, PPARGC1A, PFKFB3, APOBEC3C, MGAM, NEURL1B, STC1, IL18, TRMT9B, BCL2, CYP4F22, PRLR, GJA1, JAG1, ADGRG1, ATP2B2, SLIT3, H2AC11, AMPH

Gene list: Metabolome Pcb 126 Glyphosate GSE109565 7
Study: GSE109565
